Organism: Homo sapiens
Source: Harmonizome dataset LINCS L1000 CMAP Signatures of Differentially Expressed Genes for Small Molecules
Set type: small molecule perturbation
Association: gene-small molecule associations by differential expression of gene following small molecule perturbation
Measurement: gene expression by L1000 assay

Increased expression (106):
1060P11.3, AKAP8L, ALG13, ARID4B, ATF3, BAZ1A, BAZ2B, BCL3, BEX3, BHLHE40, CCN1, CCNL1, CDH6, CDK12, CHIC2, CLU, CNOT4, COL9A3, CXCL1, CXCL2, CXCL3, CXCL8, CYTL1, DDIT3, DDX52,
DNMBP, DUSP1, DUSP6, EFNA1, EGR1, FOSL1, GADD45A, GADD45B, GPATCH8, GSE1, H2BC8, H3-3B, HES1, HOMER3, ICAM1, ID2, IER2, IER3, IER5, IGFBP7, IKBKE, ING3, INPP1, INTS6, IRF1,
IRS2, JUN, JUNB, KLF10, MAFF, MAPKAPK5, MED13, MED13L, MYO6, NAA16, NAV3, NFE2L2, NFKB1, NFKB2, NFKBIA, NFKBIE, NOTCH2NLA, NR4A1, NR4A2, P4HTM, PER2, PLK2, PPM1D, PPP1R15A, PRKACB,
PRKRIP1, PSPC1, PTBP2, RELB, RFTN1, RIOK3, RND1, RSRC2, SAT1, SDC4, SIK3, SLC2A6, SMAD3, SMIM7, SOD2, SOX9, TAF2, TCF7L2, TCIM, TESC, TEX10, TIPARP, TKTL1, TLK2, TNFAIP2,
TNFAIP3, TNFRSF12A, TXNL4B, VCAM1, ZFP36, ZNF451

Decreased expression (111):
ADD3, AHNAK2, AKR1C1, ALOX5, ANPEP, ASPH, B3GNT1, BLTP2, C14orf132, C5AR1, CA12, CALD1, CALU, CANT1, CANX, CAST, CAV1, CCNB1, CCNG1, CD163, CD24, CD44, CDC25B, CDH1, CEACAM1,
CEMIP2, CFD, CLEC2B, COL1A2, CRIM1, CRYBG1, CSTA, DKK1, DPT, DPYSL2, DTX4, EMP2, FABP4, FBLN1, FHL1, GLUL, GNG11, GPNMB, GREM1, GZMB, HBB, HPGD, HSP90B1, HSPA13, HSPA1A,
IFI16, IGHM, IGKC, IGL, JCHAIN, LAMB1, LIPA, LY96, LYZ, MAN1A1, MAT2A, METTL9, MFAP4, MME, MS4A4A, MTHFD2, NELL2, NETO2, OLFM4, PDIA4, PDIA6, PEG10, PLBD1, PPP1R3C, PRUNE2,
PSAP, PSAT1, RAP2A, REG1A, RNASE1, RNASE6, RPS11, RPS6KA2, RRM2, RTN1, S100A8, S100A9, SDC2, SEL1L, SEL1L3, SELENOP, SERPINB2, SERPINB5, SFN, SLC1A1, SLC7A11, SPCS3, SPTBN1, SRC, SRPX,
STC1, TGFBR3, TLCD3A, TM9SF2, TMEM97, TMSB15A, TNNT1, TOP2A, TPM4, TSPAN13, TUBB

Set: BRD-K67506692_EI-263_HEPG2_6.0_h_10.0_um
